Organism: Mus musculus
Source: Enrichr library RNAseq Automatic GEO Signatures Mouse
Set type: genes differentially expressed between conditions of a GEO RNA-seq study

Up-regulated or higher (250):
4930523C07Rik, Actn1, Adap1, Adcy6, Adm, Adora2a, Aff3, Agpat1, Ahsa2, AI846148, Akr1b1, Alg9, Amigo2, Ankrd33b, Aqp4, Arhgef2, Arl8a, Dok1, Atmin, Atp11a, Avpi1, Axl, Batf, Bcam, Bcl10,
Bcl2l1, Bcl7c, Bhlhe40, Birc2, Bmp1, Brd2, Cacnb3, Casz1, Cavin1, Cbx4, Ccdc6, Ccr7, Cct7, Cd70, Cd81, Cd82, Cdk5r1, Cercam, Cgas, Chd4, Chst11, Clcn5, Cldnd1, Clmb, Cntnap1,
Col1a2, Colq, Coq8a, Cpox, Crispld2, Crtc2, Ctsz, Cul7, Cyba, Cyfip1, Dennd4a, Dennd5a, Dgat2, Dhrs3, Dlgap3, Dnajc12, Dock9, Dusp14, Dynll2, Dynlrb1, Edf1, Efna2, Ehbp1l1, Ehd1, Eloa,
Enpp4, Etv6, Fas, Flnb, Fn1, Fnbp1l, FUT10, Fxr2, Gad1, Glud1, Gm10052, Gm12033, Gm4518, Gm5541, Gpat4, Gpr132, Gsr, Gypc, Hivep1, Hmga1, Hsf2, Hspg2, Hunk, Icam1, Idi2,
Idi2l, Ifrd1, Ift140, Igsf3, Inf2, Irf2bp2, Irf5, Irs2, Itpk1, Jade2, Jarid2, Jun, Junb, Kcnh2, Kcnj15, Kctd17, Kdm2b, Kdm4d, Kif13b, Klhl3, Ktn1, Lad1, Lmo7, Lonp1, Lpcat1,
Lrch1, Lrrc8b, Lsp1, Lst1, Ly75, Map3k8, Marchf3, Marcksl1, Mcm3, Mex3a, Mical3, Mknk2, Mlf2, Mob3a, Mov10, Mreg, Mthfd1l, Myl12b, Myo1c, Myo1g, Nab1, Ndrg2, Nfkb2, Nfkbib, Nfkbie,
Niban3, Nkg7, Ntrk3, Nudc, Oaf, P3h1, Pak6, Paqr8, Park7, Parp8, Penk, Pglyrp2, Pias4, Piezo1, Plcb3, Plpp1, Plxnc1, Pofut1, Ppp1r15a, Ppp1r16a, Prkcd, Psd, Ptov1, Ptpn1, Pwwp2b,
Rab27a, Rap1gap, Rassf2, Rhbdf1, Rims3, Rassf4, Rnf19b, Rnf43, Rora, Rpl10a-ps2, Rrbp1, Rubcn, Samd4b, Sbf2, Scin, Sec14l1, Sema4a, Sema4c, Serinc5, Serpina3g, Serpinb9, Sh2b2, Six5, Dda1, Slc2a6,
Slc39a6, Slc3a2, Slc44a1, Sp6, Spata31d1b, Sptb, Sri, Sspo, St3gal1, Stat3, Stat4, Stat6, Stip1, Stxbp1, Sugt1, Supt6, Syngr2, Tamalin, Tapbpl, Tbc1d10a, Tcf7l1, Tent5c, Thy1, Ticam2, Tigar,
Tle3, Tmem123, Tmem243, Tmem63b, Tmem63c, Tnfaip3, Tnfrsf11a, Tnfsf15, Tnip1, Traf1, Traf4, Trim35, Trp53i11, Tspan3, Ttyh3, Txndc17, Vars1, Vcam1, Vegfc, Vps72, Wnt3, Zbtb46, Zfp219, Zfta, Zmiz2

Down-regulated or lower (250):
1110032F04Rik 1600014C10Rik 3300002I08Rik 6430548M08Rik 9930111J21Rik1 A1cf Ablim1 Adamts9 Add3 Ak3 Alcam Angptl2 Ankrd55 Aqp3 Arhgap15 Arhgap4 Arid3b Armc7 Armcx3 Asb2 Atp1a2 Atp2b1 Atp8b4 B230219D22Rik Bach2
BC021614 BC030336 Bdh2 Bltp1 Bmf Btg2 Camkk2 Capg Capn3 Card6 Ccr2 Ccr5 Cd101 Cd28 Cd52 Cdh23 Cdk19 Cep97 Cers6 Clk1 Clk4 Cnih4 Cobll1 Col15a1 Cpt1a
Ctla2b Ctsw Cxcr6 D630039A03Rik Ddn Dusp6 Egr1 Egr2 Elmod2 Emp1 Endod1 Epcam Ephx1 Epm2aip1 Epsti1 Exo5 F2r F2rl1 Fam20a Fbxo30 Fgl2 Fhl2 Fibcd1 Foxp1 Galnt11
Gata1 Gbp2b Glrx Gm12258 Gm2026 Gm44245 Gm4631 Golga7 Gpr146 Gpr68 Grap2 Grb7 Gsap Gvin1 Gvin2 Gvin4 H2-T24 Hivep3 Cpd Hsd11b1 Hycc2 Ifi203 Igfbp4 Igflr1 Ikzf3
Il10 Il17f Il6ra Ints4 Irag2 Isg20 Itga6 Itgb7 Itih5 Izumo1r Jaml Kat2b Kbtbd11 Kbtbd8 Kcnf1 Kctd14 Kif3c Klhl28 Klhl6 Klrg1 Lair1 Lamb3 Lgals3 Lyrm9 Lzts2
Maf Mapre2 Mbnl1 Mcoln3 Med20 Mgst2 Mical2 Mndal Myo1d Myof Nav1 Ndrg3 Nek7 Nfkbid Nlrc3 Nopchap1 Cnp Nqo2 Ntaq1 Osbpl9 Pag1 Pdcd1 Pdzk1ip1 Peli1 Phactr2
Pigh Pigr Pitpnc1 Plac8 Plgrkt Pou2af1 Ppp1r3b Ppt1 Prdm1 Prkar1b Prkcq Ptk2b Ptpn22 Ptpre Ptprj Tns1 Qser1 Rab11fip2 Rab11fip4 Rasgef1b Rassf8 Rbmx Rc3h2 Rcan3 Rem2
Rgs10 Rgs3 Rhoq Ripk3 Rln3 Rnasel Rnf144a Rnf149 RP23-220F20.2 RP23-41B18.5 Rreb1 Rsrp1 S100a6 Sardh Scx Sec24d Selenop Senp7 Sertad3 Setd7 Sh3kbp1 Sidt1 Skap1 Slc17a8 Slc22a2
Slc36a4 Slc37a2 Slc43a2 Slc44a2 Slc9b2 Xdh Specc1 Spin2c Srgap3 Stap1 Stat2 Syp Tasp1 Tbc1d14 Tbl1xr1 Tet2 Tgfbr1 Tmem154 Tmem163 Tmem18 Tmem229b Tmem71 Tmod1 Tnf Traf3ip3
Treml2 Tspan14 Tspan4 Ttc39b Txk Ubash3b Usp6nl Vamp1 Vmp1 Xbp1 Zbp1 Zbtb26 Zbtb6 Zdhhc20 Zfp1004 Zfp1007 Zfp268 Zfp595 Zfp626 Zfp644 Zfp747 Zfp760 Zfp780b Zfp866 Zkscan1

Gene set: Tnf Superfamily Member Costimulation GSE146135 5
Study: GSE146135
